# LJP006 SKBR3 3H-GDC-0941-1.11

Organism: Homo sapiens
Source: Enrichr library LINCS L1000 Chem Pert
Set type: genes differentially expressed after treatment with a drug or compound
Resource: https://clue.io/

Up-regulated or higher (35):
GNG11, NEBL, TES, BASP1, ATP6V0E1, CRABP2, PRAME, GARRE1, N4BP2L2, CFB, MDFIC, BCL6, METRN, TSC22D3, ESR1, KLHL24, TFPI2, GRB7, UCHL1, TXNIP, ELOVL5, CDKN1B, PLTP, GPM6B, MET,
HBP1, FABP5, PTGS2, PDE4B, SERPINA3, RSRP1, CXCL12, TSPAN13, CXADR, NR3C1

Down-regulated or lower (23):
- ALDOB (aldolase, fructose-bisphosphate B)
- CCL2 (C-C motif chemokine ligand 2)
- CCND1 (cyclin D1)
- DEFA4 (defensin alpha 4)
- DPP4 (dipeptidyl peptidase 4)
- DUSP3 (dual specificity phosphatase 3)
- DUSP4 (dual specificity phosphatase 4)
- FAS (Fas cell surface death receptor)
- FHL2 (four and a half LIM domains 2)
- GATA2 (GATA binding protein 2)
- HES1 (hes family bHLH transcription factor 1)
- HOXC6 (homeobox C6)
- IER3 (immediate early response 3)
- IGHM (immunoglobulin heavy constant mu)
- LAMA3 (laminin subunit alpha 3)
- NKX3-1 (NK3 homeobox 1)
- PDZK1 (PDZ domain containing 1)
- POSTN (periostin)
- SOX9 (SRY-box transcription factor 9)
- SPEN (spen family transcriptional repressor)
- TLK2 (tousled like kinase 2)
- TRIB3 (tribbles pseudokinase 3)
- TRIM14 (tripartite motif containing 14)
